# Aplidin 56928089 human GSE5681 sample 2598

Organism: Homo sapiens
Source: Enrichr library Drug Perturbations from GEO
Set type: genes differentially expressed after treatment with a drug or compound
Resource: http://www.ncbi.nlm.nih.gov/geo/

Up-regulated or higher (230):
AATF, ABCE1, ACP1, ACTG1, AICDA, AIM2, AIMP2, AIRIM, ARL8B, ATIC, ATP5F1B, ATP5MF, ATP5MG, ATXN10, BACH2, BCL6, BTG1, CCT4, CCT5, CCT7, CD53, CDC7, CDK1, CHCHD2, CKS1B,
CLEC2D, CNBP, COX6A1, CXCR4, CYAT1, DARS1, DCK, DDX39A, DDX39B, DDX47, DDX56, DEPTOR, DFFA, DKC1, DRG1, DYNLL1, EEF1G, EIF1, EIF2B4, EIF2S1, EIF3A, EIF3D, EIF3E, EIF3H, EIF4A1,
EIF4A2, EIF6, ELF1, ELL3, EMG1, EXOSC8, EXOSC9, EZR, FAM216A, FAU, FIP1L1, FNTA, GAPDH, GTF2B, GTPBP4, HINT1, HMGN2, HNRNPA1, HNRNPA1P10, HNRNPC, HNRNPU, IFI16, IFRD1, IGL, IGLC7,
IGLL3P, IGLV1-44, IMPDH2, IQCB1, IRAG2, IRF8, ISG15, JCHAIN, KPNA2, LAPTM5, LDHB, LSM7, MCM7, MEF2C, MFHAS1, MLH1, MRPL15, MRPL39, MRPL42, MRPS18B, MRPS30, MRPS31, MS4A1, MTHFD1, MTREX,
MX1, MYBL1, MYC, NDUFA1, NDUFA13, NDUFB4, NDUFV1, NME1, NME1-NME2, NOC3L, NOL11, NONO, NOP2, NOP53, NSUN5, OBI1, ODC1, ORC5, PAAF1, PFDN5, PIGP, PITPNB, PKIG, PNN, PNRC2,
POU2AF1, PPIA, PPP2R5E, PTBP1, PTCD3, PUF60, PUM3, RACK1, RAE1, RAP1B, RBBP7, RFC4, RFTN1, RHOH, RPF1, RPL10A, RPL11, RPL12, RPL13, RPL13A, RPL13AP6, RPL17, RPL18AP3, RPL19, RPL21,
RPL23A, RPL24, RPL26, RPL27A, RPL29, RPL3, RPL30, RPL31, RPL32, RPL35, RPL36, RPL36A, RPL37, RPL37A, RPL4, RPL7A, RPL8, RPL9, RPLP0, RPLP2, RPS11, RPS12, RPS13, RPS14, RPS15,
RPS15A, RPS16, RPS17, RPS18, RPS19, RPS2, RPS20, RPS23, RPS26, RPS27, RPS29, RPS3A, RPS4X, RPS6, RPS7, RPS9, RPSA, RUBCNL, SEC31B, SEL1L3, SHOC2, SINHCAF, SLIRP, SNRPD2, STAT1,
TACC3, TASOR2, TBCC, TCEA1, TCL1A, THAP9-AS1, THYN1, TOMM70, TOP2B, TPT1, TSC22D1, TUBA1B, TUBA1C, TUBA4A, TUBB, TUBB4B, TXNIP, U2AF1, UBA52, UBB, UBC, UBE2J1, UPF2, UPF3B, UTP3,
UXT, VRK1, WDR12, WDR74, ZNHIT6

Down-regulated or lower (370):
AARS1, ABCD3, ACADM, ACAT2, ADI1, AGL, AHSA1, ALG5, ALG8, ALOX5AP, ANAPC5, ANP32B, ANXA6, ANXA7, AP3S1, ARF4, ARL5A, ARPC1A, ARPC1B, ASNS, ATF4, ATP1A1, ATP1B3, ATP2A2, ATP5PB,
ATP5PF, ATP6V0B, ATP6V0D1, ATP6V1A, ATP6V1F, ATP6V1G1, BTBD1, BZW1, BZW2, C1QBP, C6orf62, CACYBP, CALR, CANX, CAPZA1, CBX3, CCNB1, CCNC, CCNG1, CCNI, CD52, CD59, CD63, CD81, CDC37,
CDIPT, CDK2AP1, CDK4, CDKN2C, CISD1, CKS2, CLIC1, CLNS1A, CMTM6, CNIH1, CNOT7, COTL1, COX17, COX5A, COXFA4, CPNE3, CREG1, CRYZ, CS, CSDE1, CSK, CSRP1, CTNNAL1, CTSC, CYP51A1,
DAD1, DBF4, DBI, DDOST, DDX46, DDX5, DHCR24, DHCR7, DHFR, DLAT, DLD, DNAJC12, DNAJC3, DUT, DYNLT1, EBP, EI24, EIF4G2, EIF5, ELOC, EMC6, EMC7, ENOPH1, EPRS1, ERH,
ERP29, FABP5, FAM162A, FDFT1, FKBP11, FKBP3, FTH1, FTH1P5, FTL, GABARAPL2, GARS1, GCSHP5, GGH, GHITM, GINS1, GLA, GLRX, GMNN, GNB1, GNG10, GPN3, GPNMB, GSTO1, GSTP1, GTF2A2,
GTF3A, H2AZ1, HAT1, HAX1, HDAC1, HERPUD1, HIGD1A, HIKESHI, HIRA, HLA-DPA1, HLA-DRA, HLA-DRB1, HLA-DRB3, HLA-DRB5, HMGCR, HMGN3, HNRNPA2B1, HNRNPAB, HPRT1, HSD17B12, HSP90AA1, HSP90AB1, HSP90B1, HSPA5, HSPA8,
HSPE1, IARS1, IDH1, IDI1, IFI30, INSIG1, ISCU, ITGAE, ITGB7, ITM2B, JTB, KDELR2, KTN1, LAMTOR3, LAMTOR5, LARP1, LASP1, LBR, LIPA, LMO2, LOC100129361, LOC100507328, LOC728825, LPXN, LRRC59,
LSM1, LY96, LYPLA1, MAD2L1, MAGOH, MANF, MAPK6, MARCKSL1, METTL9, MFSD1, MIR1244-3, MIR21, MKNK2, MLLT11, MORF4L1, MRPL16, MRPL20, MSMO1, MSN, MTCH2, MTDH, MTHFD2, NAA50, NACA4P, NARS1,
NDUFA5, NDUFAB1, NDUFB6, NDUFC1, NDUFC2, NOP10, NPTN, NSF, NUCLEOLIN, OAZ1, OSBPL8, OSBPL9, OXCT1, P2RX5, P4HB, PABPC3, PAPOLA, PBK, PCLAF, PCMT1, PCNA, PDCD10, PDCD2, PDIA3, PDIA6,
PGAM1, PGK1, PHGDH, PLEKHB2, POLE3, POLR1D, POLR2B, POLR2H, POLR2J, POLR2K, POM121C, POMP, PPIB, PPP1CC, PPT1, PRCP, PRDX1, PRDX4, PSAP, PSAT1, PSMA3, PSMA4, PSMB1, PSMB2, PSMB3,
PSMB4, PSMB5, PSMB6, PSMB7, PSMC1, PSMC2, PSMD11, PSMD12, PSMD14, PSMD2, PSMG1, PTDSS1, PTENP1, PTGES3, PTMA, PTMAP5, PTP4A2, PTPRC, PTS, RAB1A, RAB5IF, RAC1, RAP1A, RARS1, REEP5,
RFC3, RGS13, RHOA, RNF7, RPA1, RPL36AL, RPN2, RSL24D1, RTN4, RWDD1, SAE1, SARAF, SARS1, SAT1, SCD, SDF2L1, SDHD, SEC61B, SELENOF, SEM1, SEPHS2, SEPTIN2, SETP4, SHLD2, SKP1,
SLBP, SLC16A1, SLC1A5, SLC20A1, SLC25A5, SLC25A6, SLC39A14, SLC7A5, SNRNP25, SNRNP27, SNRPA1, SNRPE, SNRPF, SNRPG, SNX10, SNX3, SOD1, SORL1, SPCS2P4, SQLE, SRP9, SRSF9, SS18L2, STAP1, STARD7,
SUCLA2, SUMO1, SYPL1, TALDO1, TBCA, TFRC, THAP12, TIMM8B, TM9SF2, TM9SF3, TMA7, TMEM106C, TMEM123, TMEM14B, TOMM6, TOP1, TRA2B, TRIP13, TRMT11, TSPAN13, TXN, TXNL1, TXNRD1, UBE4A, UCHL3,
UFD1, UQCRC2, VAMP1, VCP, VDAC1, VNN2, VPREB3, WARS1, WDR82, XPOT, YARS1, YARS2, YBX3, YWHAB, YWHAQ, YWHAZ, ZDHHC6, ZNF207, ZNF706, ZNG1F

Study: GSE5681
